Gene set: BRD-K30802967_-666_MCF7_6.0_h_10.0_um
Species: Homo sapiens
Database: Harmonizome dataset LINCS L1000 CMAP Signatures of Differentially Expressed Genes for Small Molecules
Set type: small molecule perturbation
Association: gene-small molecule associations by differential expression of gene following small molecule perturbation
Measurement: gene expression by L1000 assay

Increased expression (69):
- 1060P11.3
- ACAT2 (acetyl-CoA acetyltransferase 2)
- ACP3 (acid phosphatase 3)
- ADAMDEC1 (ADAM like decysin 1)
- ALDH1A2 (aldehyde dehydrogenase 1 family member A2)
- ALDH2 (aldehyde dehydrogenase 2 family member)
- ALOX5 (arachidonate 5-lipoxygenase)
- ARG2 (arginase 2)
- ATP6V0B (ATPase H+ transporting V0 subunit b)
- BID (BH3 interacting domain death agonist)
- CA2 (carbonic anhydrase 2)
- CCDC86 (coiled-coil domain containing 86)
- CD1E (CD1e molecule)
- CD40 (CD40 molecule)
- CHMP4A (charged multivesicular body protein 4A)
- CKB (creatine kinase B)
- CLEC10A (C-type lectin domain containing 10A)
- CLEC4A (C-type lectin domain family 4 member A)
- CSF2RB (colony stimulating factor 2 receptor subunit beta)
- CSTA (cystatin A)
- CYP1B1 (cytochrome P450 family 1 subfamily B member 1)
- DES (desmin)
- EIF1AY (eukaryotic translation initiation factor 1A Y-linked)
- FADS1 (fatty acid desaturase 1)
- FCER1A (Fc epsilon receptor Ia)
- FHL1 (four and a half LIM domains 1)
- FN1 (fibronectin 1)
- FOXF1 (forkhead box F1)
- H1-0 (H1.0 linker histone)
- HS2ST1 (heparan sulfate 2-O-sulfotransferase 1)
- HSPA1A (heat shock protein family A (Hsp70) member 1A)
- IL10RA (interleukin 10 receptor subunit alpha)
- IL13RA1 (interleukin 13 receptor subunit alpha 1)
- IL1R1 (interleukin 1 receptor type 1)
- ITM2C (integral membrane protein 2C)
- JAG1 (jagged canonical Notch ligand 1)
- LPAR6 (lysophosphatidic acid receptor 6)
- LXN (latexin)
- LYZ (lysozyme)
- MAF (MAF bZIP transcription factor)
- MAN1A1 (mannosidase alpha class 1A member 1)
- MMP12 (matrix metallopeptidase 12)
- MSMB (microseminoprotein beta)
- MT1M (metallothionein 1M)
- MX1 (MX dynamin like GTPase 1)
- NEFH (neurofilament heavy chain)
- NR1H2 (nuclear receptor subfamily 1 group H member 2)
- NSDHL (NAD(P) dependent 3-beta-hydroxysteroid dehydrogenase NSDHL)
- OLFM4 (olfactomedin 4)
- PAPSS2 (3'-phosphoadenosine 5'-phosphosulfate synthase 2)
- PCP4 (Purkinje cell protein 4)
- PLA2G2A (phospholipase A2 group IIA)
- PLSCR1 (phospholipid scramblase 1)
- QPCT (glutaminyl-peptide cyclotransferase)
- RARRES1 (retinoic acid receptor responder 1)
- RTN1 (reticulon 1)
- RTN2 (reticulon 2)
- SERPINA1 (serpin family A member 1)
- SLC24A3 (solute carrier family 24 member 3)
- SLC2A6 (solute carrier family 2 member 6)
- TACC2 (transforming acidic coiled-coil containing protein 2)
- TGFBI (transforming growth factor beta induced)
- THEMIS2 (thymocyte selection associated family member 2)
- TMEM158 (transmembrane protein 158)
- TNFAIP3 (TNF alpha induced protein 3)
- TNFRSF21 (TNF receptor superfamily member 21)
- TRIM2 (tripartite motif containing 2)
- UCP2 (uncoupling protein 2)
- XPNPEP1 (X-prolyl aminopeptidase 1)

Decreased expression (24):
- AKR1C2 (aldo-keto reductase family 1 member C2)
- AKR1C3 (aldo-keto reductase family 1 member C3)
- BST2 (bone marrow stromal cell antigen 2)
- CD59 (CD59 molecule (CD59 blood group))
- CP (ceruloplasmin)
- FAM3C (FAM3 metabolism regulating signaling molecule C)
- GPRC5A (G protein-coupled receptor class C group 5 member A)
- IGKC (immunoglobulin kappa constant)
- IPO7 (importin 7)
- IQGAP1 (IQ motif containing GTPase activating protein 1)
- KIF20A (kinesin family member 20A)
- MET (MET proto-oncogene, receptor tyrosine kinase)
- MUC1 (mucin 1, cell surface associated)
- NUP62 (nucleoporin 62)
- PLS3 (plastin 3)
- PODXL (podocalyxin like)
- PRDX4 (peroxiredoxin 4)
- RHOBTB3 (Rho related BTB domain containing 3)
- S100A7 (S100 calcium binding protein A7)
- STK26 (serine/threonine kinase 26)
- SYBU (syntabulin)
- TSKU (tsukushi, small leucine rich proteoglycan)
- ZIC1 (Zic family zinc finger 1)
- ZNF395 (zinc finger protein 395)
